# Riluzole hydrochloride_SW48

Organism: Homo sapiens
Source: Harmonizome dataset Tahoe Therapeutics Tahoe 100M Perturbation Atlas
Set type: drug perturbation
Association: gene-drug perturbation associations by differential expression of gene following drug perturbation
Measurement: gene expression by RNA-seq

Riluzole hydrochloride perturbation in SW48 cell line (Tahoe Therapeutics)

Increased expression (100):
- EEF2 (eukaryotic translation elongation factor 2)
- SLC2A1 (solute carrier family 2 member 1)
- HSPA8 (heat shock protein family A (Hsp70) member 8)
- LAMB3 (laminin subunit beta 3)
- EZR (ezrin)
- HNRNPA2B1 (heterogeneous nuclear ribonucleoprotein A2/B1)
- MYH9 (myosin heavy chain 9)
- FAT1 (FAT atypical cadherin 1)
- EGFR (epidermal growth factor receptor)
- RPL3 (ribosomal protein L3)
- PLAUR (plasminogen activator, urokinase receptor)
- ATXN1 (ataxin 1)
- LAMC2 (laminin subunit gamma 2)
- LMO7 (LIM domain 7)
- NR4A1 (nuclear receptor subfamily 4 group A member 1)
- HSP90AB1 (heat shock protein 90 alpha family class B member 1)
- SRRM2 (serine/arginine repetitive matrix 2)
- AHNAK (AHNAK nucleoprotein)
- DSPP (dentin sialophosphoprotein)
- HNRNPA1 (heterogeneous nuclear ribonucleoprotein A1)
- ACTG1 (actin gamma 1)
- EPHA2 (EPH receptor A2)
- PLEC (plectin)
- EEF1G (eukaryotic translation elongation factor 1 gamma)
- EEF1A1 (eukaryotic translation elongation factor 1 alpha 1)
- LOC112694756 (uncharaterized LOC112694756)
- MPRIP (myosin phosphatase Rho interacting protein)
- PDE4B (phosphodiesterase 4B)
- SEPTIN9 (septin 9)
- CTSB (cathepsin B)
- NOLC1 (nucleolar and coiled-body phosphoprotein 1)
- DYNC1H1 (dynein cytoplasmic 1 heavy chain 1)
- SMAD3 (SMAD family member 3)
- FLNA (filamin A)
- RNF43 (ring finger protein 43)
- MTUS1 (microtubule associated scaffold protein 1)
- HNRNPU (heterogeneous nuclear ribonucleoprotein U)
- YWHAZ (tyrosine 3-monooxygenase/tryptophan 5-monooxygenase activation protein zeta)
- AXIN2 (axin 2)
- ANXA1 (annexin A1)
- CENPF (centromere protein F)
- NTSR1 (neurotensin receptor 1)
- NUMA1 (nuclear mitotic apparatus protein 1)
- NCEH1 (neutral cholesterol ester hydrolase 1)
- NONO (non-POU domain containing octamer binding)
- RPS4X (ribosomal protein S4 X-linked)
- ITGA2 (integrin subunit alpha 2)
- DOCK5 (dedicator of cytokinesis 5)
- LRP8 (LDL receptor related protein 8)
- SORL1 (sortilin related receptor 1)
- MACF1 (microtubule actin crosslinking factor 1)
- BMP4 (bone morphogenetic protein 4)
- MKI67 (marker of proliferation Ki-67)
- TMSB10 (thymosin beta 10)
- KRT8 (keratin 8)
- PFKP (phosphofructokinase, platelet)
- SNX9 (sorting nexin 9)
- BCL2L1 (BCL2 like 1)
- DUSP4 (dual specificity phosphatase 4)
- NR4A2 (nuclear receptor subfamily 4 group A member 2)
- ITPRID2 (ITPR interacting domain containing 2)
- DST (dystonin)
- ANXA11 (annexin A11)
- BHLHE40 (basic helix-loop-helix family member e40)
- CD36 (CD36 molecule (CD36 blood group))
- SF3B1 (splicing factor 3b subunit 1)
- EIF3A (eukaryotic translation initiation factor 3 subunit A)
- SMC1A (structural maintenance of chromosomes 1A)
- TES (testin LIM domain protein)
- RAD21 (RAD21 cohesin complex component)
- EMP1 (epithelial membrane protein 1)
- HIVEP2 (HIVEP zinc finger 2)
- EIF4B (eukaryotic translation initiation factor 4B)
- CD9 (CD9 molecule)
- ITGB1 (integrin subunit beta 1)
- ACTN4 (actinin alpha 4)
- APP (amyloid beta precursor protein)
- RPL4 (ribosomal protein L4)
- KDM6B (lysine demethylase 6B)
- NIBAN2 (niban apoptosis regulator 2)
- SFTPA2 (surfactant protein A2)
- EIF4H (eukaryotic translation initiation factor 4H)
- IGSF9B (immunoglobulin superfamily member 9B)
- SLC1A5 (solute carrier family 1 member 5)
- HNRNPA3 (heterogeneous nuclear ribonucleoprotein A3)
- H1-2 (H1.2 linker histone, cluster member)
- YBX3 (Y-box binding protein 3)
- HNRNPUL1 (heterogeneous nuclear ribonucleoprotein U like 1)
- TOP2B (DNA topoisomerase II beta)
- MYO5B (myosin VB)
- KTN1 (kinectin 1)
- JUN (Jun proto-oncogene, AP-1 transcription factor subunit)
- FHL2 (four and a half LIM domains 2)
- HDLBP (high density lipoprotein binding protein)
- CEP250 (centrosomal protein 250)
- ACIN1 (apoptotic chromatin condensation inducer 1)
- OSBPL10 (oxysterol binding protein like 10)
- HMGB2 (high mobility group box 2)
- ARHGEF1 (Rho guanine nucleotide exchange factor 1)
- SON (SON DNA and RNA binding protein)

Decreased expression (100):
- GAPDH (glyceraldehyde-3-phosphate dehydrogenase)
- FRAS1 (Fraser extracellular matrix complex subunit 1)
- PTMA (prothymosin alpha)
- RPS6 (ribosomal protein S6)
- IER3 (immediate early response 3)
- RPS29 (ribosomal protein S29)
- SCD (stearoyl-CoA desaturase)
- RPS8 (ribosomal protein S8)
- GPHN (gephyrin)
- HSPA5 (heat shock protein family A (Hsp70) member 5)
- RPL37A (ribosomal protein L37a)
- RPS23 (ribosomal protein S23)
- TPT1 (tumor protein, translationally-controlled 1)
- FLOT1 (flotillin 1)
- MARK3 (microtubule affinity regulating kinase 3)
- PABPC1 (poly(A) binding protein cytoplasmic 1)
- FHIT (fragile histidine triad diadenosine triphosphatase)
- ZCCHC7 (zinc finger CCHC-type containing 7)
- RPS13 (ribosomal protein S13)
- RPLP1 (ribosomal protein lateral stalk subunit P1)
- SETD5 (SET domain containing 5)
- HSPD1 (heat shock protein family D (Hsp60) member 1)
- RPS25 (ribosomal protein S25)
- MTHFD1L (methylenetetrahydrofolate dehydrogenase (NADP+ dependent) 1 like)
- CDK13 (cyclin dependent kinase 13)
- RPS12 (ribosomal protein S12)
- RPS15 (ribosomal protein S15)
- RCOR1 (REST corepressor 1)
- HSP90AA1 (heat shock protein 90 alpha family class A member 1)
- CD55 (CD55 molecule (Cromer blood group))
- GDF15 (growth differentiation factor 15)
- COG5 (component of oligomeric golgi complex 5)
- MAP4 (microtubule associated protein 4)
- RPL31 (ribosomal protein L31)
- CCSER1 (coiled-coil serine rich protein 1)
- RPS24 (ribosomal protein S24)
- HILPDA (hypoxia inducible lipid droplet associated)
- FBXO11 (F-box protein 11)
- IGFBP3 (insulin like growth factor binding protein 3)
- RPL35A (ribosomal protein L35a)
- IARS1 (isoleucyl-tRNA synthetase 1)
- GBE1 (1,4-alpha-glucan branching enzyme 1)
- RPS11 (ribosomal protein S11)
- RPL5 (ribosomal protein L5)
- FTL (ferritin light chain)
- SBF2 (SET binding factor 2)
- IMMP2L (inner mitochondrial membrane peptidase subunit 2)
- PARD3 (par-3 family cell polarity regulator)
- HDAC2 (histone deacetylase 2)
- ATP5F1B (ATP synthase F1 subunit beta)
- RPL8 (ribosomal protein L8)
- ESYT2 (extended synaptotagmin 2)
- RPLP2 (ribosomal protein lateral stalk subunit P2)
- EIF1 (eukaryotic translation initiation factor 1)
- GARS1 (glycyl-tRNA synthetase 1)
- P4HB (prolyl 4-hydroxylase subunit beta)
- FAF1 (Fas associated factor 1)
- RPL32 (ribosomal protein L32)
- RPS27A (ribosomal protein S27a)
- LRRFIP1 (LRR binding FLII interacting protein 1)
- CUX1 (cut like homeobox 1)
- RPS5 (ribosomal protein S5)
- RPS2 (ribosomal protein S2)
- PDIA3 (protein disulfide isomerase family A member 3)
- TTC3 (tetratricopeptide repeat domain 3)
- SLCO1B3-SLCO1B7 (SLCO1B3-SLCO1B7 readthrough)
- CMSS1 (cms1 ribosomal small subunit homolog)
- DIAPH2 (diaphanous related formin 2)
- ANKRD17 (ankyrin repeat domain 17)
- RAB1A (RAB1A, member RAS oncogene family)
- RPS17 (ribosomal protein S17)
- MKLN1 (muskelin 1)
- TAS2R14 (taste 2 receptor member 14)
- SCFD1 (sec1 family domain containing 1)
- GPC5 (glypican 5)
- GOLGA4 (golgin A4)
- SKAP1 (src kinase associated phosphoprotein 1)
- BIRC6 (baculoviral IAP repeat containing 6)
- RPL34 (ribosomal protein L34)
- SEC31A (SEC31 homolog A, COPII component)
- HMGA1 (high mobility group AT-hook 1)
- RPL12 (ribosomal protein L12)
- BPTF (bromodomain PHD finger transcription factor)
- ENO2 (enolase 2)
- CHCHD2 (coiled-coil-helix-coiled-coil-helix domain containing 2)
- RPL9 (ribosomal protein L9)
- RPS16 (ribosomal protein S16)
- TXNIP (thioredoxin interacting protein)
- RALGAPA1 (Ral GTPase activating protein catalytic subunit alpha 1)
- RPS6KA5 (ribosomal protein S6 kinase A5)
- PACS1 (phosphofurin acidic cluster sorting protein 1)
- NDRG1 (N-myc downstream regulated 1)
- ASH1L (ASH1 like histone lysine methyltransferase)
- RBPJ (recombination signal binding protein for immunoglobulin kappa J region)
- ARMH4 (armadillo like helical domain containing 4)
- UBE2K (ubiquitin conjugating enzyme E2 K)
- HERC4 (HECT and RLD domain containing E3 ubiquitin protein ligase 4)
- UBAP2 (ubiquitin associated protein 2)
- MTDH (metadherin)
- RPL7A (ribosomal protein L7a)
